Organism: Homo sapiens
Source: Harmonizome dataset LINCS L1000 CMAP Signatures of Differentially Expressed Genes for Small Molecules
Set type: small molecule perturbation
Association: gene-small molecule associations by differential expression of gene following small molecule perturbation
Measurement: gene expression by L1000 assay

Increased expression (43):
- ADAMDEC1 (ADAM like decysin 1)
- ADI1 (acireductone dioxygenase 1)
- ANPEP (alanyl aminopeptidase, membrane)
- AREG (amphiregulin)
- ARMCX6 (armadillo repeat containing X-linked 6)
- ATP2B1 (ATPase plasma membrane Ca2+ transporting 1)
- CA12 (carbonic anhydrase 12)
- CAPZA2 (capping actin protein of muscle Z-line subunit alpha 2)
- CD24 (CD24 molecule)
- CDC25B (cell division cycle 25B)
- CDC42 (cell division cycle 42)
- CDKN1A (cyclin dependent kinase inhibitor 1A)
- CDKN1B (cyclin dependent kinase inhibitor 1B)
- CGRRF1 (cell growth regulator with ring finger domain 1)
- CLEC2B (C-type lectin domain family 2 member B)
- CMTM6 (CKLF like MARVEL transmembrane domain containing 6)
- COMP (cartilage oligomeric matrix protein)
- CPB1 (carboxypeptidase B1)
- DLD (dihydrolipoamide dehydrogenase)
- EFHD1 (EF-hand domain family member D1)
- EMP1 (epithelial membrane protein 1)
- EREG (epiregulin)
- FKBP1B (FKBP prolyl isomerase 1B)
- GLRX (glutaredoxin)
- KRT14 (keratin 14)
- LIMS1 (LIM zinc finger domain containing 1)
- LMO2 (LIM domain only 2)
- MAGED1 (MAGE family member D1)
- MARCKS (myristoylated alanine rich protein kinase C substrate)
- MFAP5 (microfibril associated protein 5)
- PLK1 (polo like kinase 1)
- RACGAP1 (Rac GTPase activating protein 1)
- RCAN1 (regulator of calcineurin 1)
- RYBP (RING1 and YY1 binding protein)
- S100A10 (S100 calcium binding protein A10)
- SDCBP (syndecan binding protein)
- SGK1 (serum/glucocorticoid regulated kinase 1)
- STMN1 (stathmin 1)
- TAX1BP3 (Tax1 binding protein 3)
- TNFAIP6 (TNF alpha induced protein 6)
- TOB1 (transducer of ERBB2, 1)
- TPM1 (tropomyosin 1)
- YWHAQ (tyrosine 3-monooxygenase/tryptophan 5-monooxygenase activation protein theta)

Decreased expression (42):
- FHOD3 (formin homology 2 domain containing 3)
- TACC2 (transforming acidic coiled-coil containing protein 2)
- EIF5A (eukaryotic translation initiation factor 5A)
- RXYLT1 (ribitol xylosyltransferase 1)
- PRKDC (protein kinase, DNA-activated, catalytic subunit)
- L1CAM (L1 cell adhesion molecule)
- MAP2K5 (mitogen-activated protein kinase kinase 5)
- NOP16 (NOP16 nucleolar protein)
- IGF1 (insulin like growth factor 1)
- ST7 (suppression of tumorigenicity 7)
- NELL2 (neural EGFL like 2)
- ISG20 (interferon stimulated exonuclease gene 20)
- OAS3 (2'-5'-oligoadenylate synthetase 3)
- TGM2 (transglutaminase 2)
- SORBS1 (sorbin and SH3 domain containing 1)
- NHP2 (NHP2 ribonucleoprotein)
- OAS2 (2'-5'-oligoadenylate synthetase 2)
- NEFH (neurofilament heavy chain)
- CTSE (cathepsin E)
- IMPDH2 (inosine monophosphate dehydrogenase 2)
- HLA-DQA1 (major histocompatibility complex, class II, DQ alpha 1)
- IFI27 (interferon alpha inducible protein 27)
- DNPH1 (2'-deoxynucleoside 5'-phosphate N-hydrolase 1)
- CST1 (cystatin SN)
- GAL (galanin and GMAP prepropeptide)
- DHRS3 (dehydrogenase/reductase 3)
- IFI44L (interferon induced protein 44 like)
- MYC (MYC proto-oncogene, bHLH transcription factor)
- HLA-DQB1 (major histocompatibility complex, class II, DQ beta 1)
- TESC (tescalcin)
- CCDC85B (coiled-coil domain containing 85B)
- CKAP4 (cytoskeleton associated protein 4)
- MAOA (monoamine oxidase A)
- MX1 (MX dynamin like GTPase 1)
- 1060P11.3
- OAS1 (2'-5'-oligoadenylate synthetase 1)
- IFIT1 (interferon induced protein with tetratricopeptide repeats 1)
- DES (desmin)
- FJX1 (four-jointed box kinase 1)
- NIPSNAP1 (nipsnap homolog 1)
- LAMA3 (laminin subunit alpha 3)
- CD320 (CD320 molecule)

Set: BRD-K77547509_3-cyclohexyl-6-{4-[3-(trifluoromethyl)phenyl]piperazin-1-yl}pyrimidine-2,4(1H,3H)-dione_VCAP_24.0_h_10.0_um
